# CPC009 A549 6H-5-nonyloxytryptamine-10.0

Organism: Homo sapiens
Source: Enrichr library LINCS L1000 Chem Pert
Set type: genes differentially expressed after treatment with a drug or compound
Resource: https://clue.io/

Up-regulated or higher (100):
ABL1, ACOX3, ADAP1, ADH5, AMACR, ANKMY1, APBA1, ARHGAP12, ARHGAP28, ASRGL1, ATP6V0E1, BATF, BHLHE40, BIRC2, BTBD2, BUB1, C2CD5, C5, CA12, CACNA1D, CACYBP, CAPRIN1, CBFA2T2, CBLL1, CCL25,
CCL8, CDC20, CDH3, CDK2, CEP76, CFAP45, CHM, CHRDL1, CHRND, CIAPIN1, CIZ1, CLCN7, CLEC4A, CLTA, COL1A1, COPZ2, CPD, CR2, CRISP1, DHRS12, DKFZP434A062, DLGAP1, DLGAP4, DNAJC9, DNMT3L,
DRD2, DSG2, DTL, DYNC2LI1, EIF1AX, EMILIN1, EP400, EPHA3, FAM13B, FBXL12, FCER1G, FOXM1, GNAI3, GNB5, GNG5, GPD2, GPR12, GTF2H3, HEMK1, HERC5, INF2, ITGA4, ITGBL1, ITPR1, JUN,
KCNJ12, KLK3, L1CAM, LMO4, MAIP1, NAXD, NFATC3, NOS3, NOTCH1, NPRL3, OR10J1, PGAM1, PIK3R3, PROS1, PTK2B, RAD50, SNCA, SOS2, STK10, TAF1A, TBC1D1, TRIM13, UBR7, ZC3H7B, ZNF329

Down-regulated or lower (44):
ABHD2, ACO2, ADCK2, ADCY2, AHNAK, AKTIP, ALDH6A1, AMD1, APMAP, ARHGAP25, ASF1A, BCLAF1, BLK, C8A, CALU, CAMK4, CCND3, CD58, CDC14B, CHD8, CNNM3, CXCL2, DAXX, DRAM1, DRP2,
EID1, EIF4E2, FAM135A, FXYD7, GPR85, HADHA, HCN2, HLA-DRA, INPP5D, LPGAT1, MFNG, MTCL1, NOX4, NPR2, NR4A2, PPWD1, TIMCC, TMEM230, XBP1
